# Genes Down-Regulated In Expression In Mbnl1/2 KO MEFs Treated With Mbnl3 siRNA Vs Untreated WT MEFs GSE60487

Organism: Mus musculus
Source: Enrichr library HDSigDB Mouse 2021
Set type: gene signatures collected for Huntington's disease research
Resource: https://www.hdinhd.org/

Genes (21):
Arl6ip1, Col5a1, Ctbp2, Ddx39a, Erlec1, Fbln5, Fbn1, Fkbp4, Lgals8, Pin1rt1, Ppa1, Prkar2a, Rab5if, Rps14, Rsl1d1, Set, Sfpq, Smc2, Srsf3, Tbrg1, Vps26b

Study: GSE60487
